6hr tiopronin
Rattus norvegicus, Enrichr library TG GATES 2020

Set type: genes differentially expressed in rat or human cells and tissues after a compound
Resource: https://toxico.nibiohn.go.jp/english/

Genes (191):
Ablim3, Acer2, Ackr4, Acot12, Adipor2, Adora2b, Afg2a, Ahctf1, Apob, Por, Arhgef26, Arl4a, Arrdc3, B4galnt1, Bag3, Bcl2l11, Bmp2k, C5l1, Calcrl, Cars1, Cavin3, Ccdc125, Ccdc127, Ccnb2, Ccnd1,
Ccnl2, Cdc42ep4, Cdca3, Cebpb, Cenpw, Chd7, Chn2, Cldn25, Crb3, Crebrf, Csrp1, Ctdspl, Cutc, Cyp7a1, Ddhd1, Dynlt3, Dzip3, Edc3, Edem1, Ednra, Eef2k, Eif4ebp3, Enc1, Fads2, Fam180a,
Fam91a1, Fastkd5, Fcgr3a, Fdxacb1, Fkbp5, Fmo1, Fmo3, Fnip2, Foxo3, Fxyd1, Fzd1, G0s2, Gadd45a, Gadd45g, Gjd3, Glyctk, GM14744, Gpr68, Gpt2, Grem2, Gtf2f1, Gucy1b2, HAND2OS1, Hdhd3, Hes6,
Hnrnpu, Hpgd, Hspa4, Hycc2, Hyls1, Id2, Il1r1, Il1rn, Il6r, Il6st, Insig2, Ip6k2, Irf2bp2, Irs3, Itgav, Jam2, Junb, Klf10, Klf11, Klf13, Klf4, Krcc1, LOC100366216, LOC100912093, LOC100912602,
LOC102553917, LOC102555644, Lpin1, Lpin2, Lum, Lurap1l, Ly75, Mal2, Mat2a, Me1, Med13, Mgll, Mgp, Mindy2, Mipol1, Mmd2, Mtss1, Nampt, Nectin2, Nfe2l2, Nfkbiz, Noct, Nop58, Nrbp2, Nudt4,
Otub2, P4ha1, Pcf11, Pcsk9, Pde4b, Pdp2, Pfkfb1, Phlpp1, Pira2, Plcxd2, Plin2, Polg2, Pptc7, Proser2, Ptpn21, Rapgef4, Retreg1, Rgs16, Rhobtb1, Rhobtb3, Scly, Setd5, Sez6, Sgf29, Sh3bp5,
Shld2, Slc13a3, Slc25a10, Slc25a25, Slc25a32, Slc34a2, Slc38a3, Slc4a4, Slc6a6, Spc24, Sphk2, Spring1, Ssx2ip, Stambpl1, Stard13, Stat3, Stx17, Syf2, Tbl1x, Tef, Thoc5, Thrb, Tle1, Tmcc3, Tmem135,
Tmem47, Tnfaip8l1, Tom1l2, Tp53i13, Traf6, Trim2, Tsc22d1, Tspyl4, Tti2, Tuba4a, Tubb2a, Tubb4b, Xiap, Zeb2, Zfp354a, ZFP750
